Rna-Seq Dynamic Transcriptomic Pipeline GSE127244 1
Mus musculus, Enrichr library RNAseq Automatic GEO Signatures Mouse

Study: GSE127244
Set type: genes differentially expressed between conditions of a GEO RNA-seq study

Up-regulated or higher (250):
Dnaaf3 Adi1 Dhrs7 Adcy5 Raver2 Itga6 Tuba8 Lgi3 Cux2 Lyrm9 Mmp15 Mylk4 Ppp2r3a Scube2 Myh7b Hr Lrrc1 Ackr4 Supv3l1 Krt222 Espn Lyrm7 Opn4 Ndrg4 Sh2d4a
Cfap20dc Mfn2 Apln Anks1 Pdhb Afg1l Cavin4 Htra1 Gm7889 Smco1 Sobp Helt Hcn2 Pdp2 Aplnr Ccnd1 Gal3st3 Egf Trp53i11 Sema6c Mrpl45 Lrrc39 Fblim1 Casq1 Qrsl1
Ano4 Kcnn2 Il10rb Acsl6 Casq2 Ppfibp2 Sh3bgr Ky Celsr1 Extl1 Mrgprh Tuba4a Plxnd1 Lrrc15 Reep1 Dpysl4 Eml1 Itih5 Adamtsl2 Pitpnc1 Kcne1 Hspa12a Bex1 Nutf2 Mybpc3
Ndufaf7 Cd83 Dcakd Tmod1 Tmem150c Kcnip2 Actc1 Cacna1g Tmem25 Sorcs2 Jph2 Drc3 Whrn Fbxl22 Tnfaip8l1 Rtn4ip1 Gadd45a H2-Ob Grb14 Mlf1 Rnf207 Pla2g2d Plaat1 Lingo3 Sez6l2
Gsg1l Rps6ka2 Lix1 Prnd Tmem266 Plekhh1 Fat3 Trim7 Slc25a13 Enpp5 Mlxipl Cdh23 Bmp7 Lrrc55 Gm8113 Gpt Phf24 Lgi1 Map2k6 Dgat2 Fam81a Tnfaip2 Sdhd Mmab Tmx2
Laptm4b Mgat3 Tspan3 Stat5b Lrrc4b Epb41l4a Adamts17 Reep5 Rmnd1 Col15a1 Slc9a2 Rilpl1 Cnga3 D2hgdh Fsd2 Rab3a Slc16a8 Tmem117 Ank Slc25a33 Slc22a3 Gdpd5 Slc51a Crhr2 Papln
Uqcc1 Cmbl Smtn Isca1 Foxo6 Pdss1 Mtfp1 Mrpl19 Gpt2 Mterf2 Rgs6 Itgb6 Ip6k3 Ltbp4 Ung Cxcl9 Spsb1 Nat8l Mdga1 Col4a3 Abcb10 Coq5 Tmem35a Kcnj11 Scn4b
Abcc8 Hopx Hspb3 Fam78a Scrn1 Camk2a Camk2b Taco1 Dhrs7c Clcn1 Abtb3 Sod2 Pcsk6 Alas1 Ipo13 Lmod3 Gng7 Itga9 Pfkm Lsmem1 Ppargc1b 3425401B19Rik Cadm4 Hmgb3 Intu
Epb41l3 6820408C15Rik Dbh Paqr9 Tnni3k Trak1 Robo2 Klhdc8a Fam131a Sh3kbp1 Carmil3 Ift122 Lrrc14b Pdss2 Haus8 Ak4 Mrps9 Pgap2 Fam163b Ptges3l Ttll1 Smyd1 Ndufaf1 Colgalt2 Ptprs
Mrpl18 Slc2a12 Mreg Tafa3 Afmid Kit Efnb3 Ifngr2 Fam53b Tnfaip8 Tfrc Lynx1 Dpf3 Igsf1 Slc12a7 Rassf3 Letm1 Lrtm1 Ctnnbip1 Slc36a2 Nudt15 Stc2 Islr Plxnb1 Nkiras1

Down-regulated or lower (250):
Mmp19 Syk Tnc Serpina3i Srpx Rras2 Chst11 Casp8 C5ar1 Fstl3 Rassf4 Ifitm6 Pabpc1 Cd300a Mpeg1 Fcgr2b Ifi209 Itgam Ca13 Thbs2 Chil3 Lrrc52 Itih4 Slc6a9 Sfxn3
Calr3 Dram1 Il1r1 Tcf23 Mrc1 Krt8 6430548M08Rik Slit3 Clec4d Glis3 Il33 Ankrd1 Hmox1 Csf2rb2 Chi3l1 Ino80c Ccl6 Ssh3 Rhou Ugdh Gpr176 Gclm Tpd52 Lilrb4b Card14
Tmtc1 Mmp9 Fcgr1 GM14548 Pla2g7 Cxcl5 Pirb Btg1 Clcn5 Grk5 Galnt6 Timp1 Cd44 Il1rn Bnip3 Il17ra Adam8 Pik3r5 Anxa4 Fetub Limd1 Msn Akr1b8 Dmkn Msr1
Selp B4galt5 Zfp697 Apbb1ip Ikbke Slc41a2 F13a1 Itgb2 Tlr1 Cxcr2 Krt18 Arhgap30 Soat1 Ankrd2 Cd84 Rnf149 C7 Serpinb1a Pdia4 Dpep2 Tmem38b Mgst1 Atg13 Serpina3n Psat1
Clec4a3 Clec4e Camkk2 Slfn4 Cdo1 Lrp8 Spidr Tram2 Edem1 Gm10032 Cd300lb Rrp12 Saa3 Qsox2 Lypd8l Slco2a1 Cd53 Acaca Gpnmb Rtn4 Clec4a1 Tlr13 Slc39a6 Star Npm1
Loxl4 Gda Cd300lf Vwa5a Aox1 Masp1 Ahnak2 Dab2 Treml6 Coxfa4l3 Cxcl3 Lox Ifi204 Trim68 Csgalnact1 Tmem278 Ctss Lcp1 Cttn Efhd2 Bin2 Aldh1a2 Gpr35 Shroom3 Mmp14
2310030G06Rik Ms4a6c Slc7a8 Plcxd2 Medag Ctsc Bst1 Syt12 Ptafr Eps8 Ccl7 Lcn2 Slfn1 Lcp2 F10 Nucb2 Anxa1 Rin1 Spcs3 Cfh Cd24a Slpi Serp1 Uck2 Eif1a
Ppbp Ccr5 Fn1 Sirpb1c Mmp3 Arg1 C4b Anxa7 Spock2 Nxpe5 Fgr Adgrd1 Ms4a6d Rab32 Sema5a Apod Skap2 St3gal1 Ccl9 Cfb Steap2 Stat3 Baz1a Has2 Evi2b
Spp1 Rai14 Entpd7 Tgfbi Pdpn Prkcd Ms4a4a Ms4a8a Psmd11 Cd200r1 Ctsl Slco3a1 Tgm1 Otulinl Bcr Ctps2 Abcc3 Met Osmr Krt80 Fhl1 Myof Ptprf Rdh10 Stxbp2
Slc16a3 Lilrb4a Plek Anxa8 C3ar1 Mt2 Sbno2 Il1r2 Lrg1 Npl Ggta1 Prg4 Ly9 Snx2 Ccr2 Mmp28 Emb Ccr1 Pde1a Irak3 Tgfbr2 Aebp1 Csf2rb Clec4a2 Ugt1a7c
